Gene list: GSE164884 2 V 1 NICOTINAMIDE HUMAN
Species: Homo sapiens
Database: Enrichr library RummaGEO DrugPerturbations 2025
Study: GSE164884
Set type: genes differentially expressed after treatment with a drug or compound
Resource: https://rummageo.com/

Up-regulated or higher (96):
AGAP3 ANKRD52 ANKRD9 ARMCX2 ASF1B BIRC5 BRD1 BRD9 CALM3 CANT1 CBX6 CCDC107 CCM2 CCNQ CDH24 CES2 CYTH2 CYTH3 DAZL DHCR7 DLG5 DNAJC5 DPYSL4 DUSP6 FADS2
FAM89B FKRP FMN2 FOXB2 FOXM1 GALNT2 GGT7 GLB1L2 GLDC GNA12 H2AJ H2AX HAUS8 HNRNPA0 IMPDH1 ING5 INTS15 INTS3 KANSL3 LPAR2 MAP7D1 MARCKSL1 MTMR4 MXD4 NFRKB
NRIP2 OGFOD3 PANK4 PDLIM7 PEX39 PHKA2 PLEKHG2 PNMA1 PPP2R5D PRKCA PRNP RBM15B REC8 REEP4 RELT RING1 RNASEH2C RPS6KL1 SAPCD2 SEMA6C SMG9 SPG7 SPIDR SZRD1 TBC1D14
TCEA2 TFDP1 TJAP1 TMED1 TMEM71 TOMM34 TRAIP TRMO TROAP TSPAN33 TTC12 TTC7A TUBA1B UBB UNC119 UNK USB1 ZMYND10 ZNF275 ZNF316 ZNF672

Down-regulated or lower (98):
- ABCC2 (ATP binding cassette subfamily C member 2)
- ABCC4 (ATP binding cassette subfamily C member 4 (PEL blood group))
- ACOT2 (acyl-CoA thioesterase 2)
- ADGRA2 (adhesion G protein-coupled receptor A2)
- ADSS2 (adenylosuccinate synthase 2)
- AREG (amphiregulin)
- ATL3 (atlastin GTPase 3)
- BBS9 (Bardet-Biedl syndrome 9)
- BST2 (bone marrow stromal cell antigen 2)
- C1orf21 (chromosome 1 open reading frame 21)
- CALCR (calcitonin receptor)
- CAMK1D (calcium/calmodulin dependent protein kinase ID)
- CBL (Cbl proto-oncogene)
- CCDC169-SOHLH2 (CCDC169-SOHLH2 readthrough)
- CCNB1IP1 (cyclin B1 interacting protein 1)
- CD44 (CD44 molecule (IN blood group))
- CDC50A (cell division cycle 50 P4-ATPase accessory subunit A)
- CHML (CHM like Rab escort protein)
- CLEC4D (C-type lectin domain family 4 member D)
- CLMP (CXADR like cell adhesion molecule)
- CPNE7 (copine 7)
- CREB3L4 (cAMP responsive element binding protein 3 like 4)
- CSF1 (colony stimulating factor 1)
- CSNK2A3 (casein kinase 2 alpha 3)
- DDB2 (damage specific DNA binding protein 2)
- DDX4 (DEAD-box helicase 4)
- DGAT2 (diacylglycerol O-acyltransferase 2)
- DGKA (diacylglycerol kinase alpha)
- DHX34 (DExH-box helicase 34)
- DOCK8 (dedicator of cytokinesis 8)
- DSG3 (desmoglein 3)
- DYRK2 (dual specificity tyrosine phosphorylation regulated kinase 2)
- EDN3 (endothelin 3)
- EDNRB (endothelin receptor type B)
- ENPP2 (ectonucleotide pyrophosphatase/phosphodiesterase 2)
- FAF1 (Fas associated factor 1)
- FAT2 (FAT atypical cadherin 2)
- FBXL13 (F-box and leucine rich repeat protein 13)
- GALNT14 (polypeptide N-acetylgalactosaminyltransferase 14)
- GIPC3 (GIPC PDZ domain containing family member 3)
- GMNN (geminin DNA replication inhibitor)
- GPM6A (glycoprotein M6A)
- GPN3 (GPN-loop GTPase 3)
- HDAC9 (histone deacetylase 9)
- HHIP (hedgehog interacting protein)
- HPS3 (HPS3 biogenesis of lysosomal organelles complex 2 subunit 1)
- IL11 (interleukin 11)
- IL12RB2 (interleukin 12 receptor subunit beta 2)
- KANK1 (KN motif and ankyrin repeat domains 1)
- KLHL24 (kelch like family member 24)
- L3MBTL3 (L3MBTL histone methyl-lysine binding protein 3)
- LGR6 (leucine rich repeat containing G protein-coupled receptor 6)
- LIN7A (lin-7 cell polarity scaffold A)
- LRP1B (LDL receptor related protein 1B)
- MAML2 (mastermind like transcriptional coactivator 2)
- MISP (mitotic spindle positioning)
- MLKL (mixed lineage kinase domain like pseudokinase)
- MMGT1 (membrane magnesium transporter 1)
- MUC1 (mucin 1, cell surface associated)
- MYBPC2 (myosin binding protein C2)
- MYBPHL (myosin binding protein H like)
- NCCRP1 (NCCRP1, F-box associated domain containing)
- NGEF (neuronal guanine nucleotide exchange factor)
- NUFIP2 (nuclear FMR1 interacting protein 2)
- ONECUT2 (one cut homeobox 2)
- OSBPL1A (oxysterol binding protein like 1A)
- PDE4A (phosphodiesterase 4A)
- PDK4 (pyruvate dehydrogenase kinase 4)
- PID1 (phosphotyrosine interaction domain containing 1)
- PLA2R1 (phospholipase A2 receptor 1)
- PPARGC1A (PPARG coactivator 1 alpha)
- PRKAB2 (protein kinase AMP-activated non-catalytic subunit beta 2)
- PSMG2 (proteasome assembly chaperone 2)
- PTAR1 (protein prenyltransferase alpha subunit repeat containing 1)
- PTPN4 (protein tyrosine phosphatase non-receptor type 4)
- RGS5 (regulator of G protein signaling 5)
- RIOK3 (RIO kinase 3)
- SARS1 (seryl-tRNA synthetase 1)
- SCARA5 (scavenger receptor class A member 5)
- SCRN1 (secernin 1)
- SEC16B (SEC16 homolog B, endoplasmic reticulum export factor)
- SNX30 (sorting nexin family member 30)
- SOCS4 (suppressor of cytokine signaling 4)
- SORL1 (sortilin related receptor 1)
- SPDYC (speedy/RINGO cell cycle regulator family member C)
- SRPX (sushi repeat containing protein X-linked)
- SSR3 (signal sequence receptor subunit 3)
- TET1 (tet methylcytosine dioxygenase 1)
- TMEM135 (transmembrane protein 135)
- TRAF5 (TNF receptor associated factor 5)
- TRDMT1 (tRNA aspartic acid methyltransferase 1)
- VEGFC (vascular endothelial growth factor C)
- WIF1 (Wnt inhibitory factor 1)
- XK (X-linked Kx blood group antigen, Kell and VPS13A binding protein)
- ZNF525 (zinc finger protein 525)
- ZNF729 (zinc finger protein 729)
- ZNF732 (zinc finger protein 732)
- ZNF880 (zinc finger protein 880)
